Organism: Mus musculus
Source: Enrichr library RummaGEO DrugPerturbations 2025
Set type: genes differentially expressed after treatment with a drug or compound
Resource: https://rummageo.com/

Up-regulated or higher (883):
a, Aadacl3, Aars2, Abat, Abca9, Abcc4, Abcc8, Acan, Acat1, Acbd5, Acot11, Acsl6, Ada, Adamts12, Adamts16, Adamts18, Adamts7, Adamtsl4, Adcy2, Adcy5, Adcyap1, Adgrb1, Adgrb2, Adgrl1, Afp,
Agbl3, Agt, Ahnak2, Aimp1, Ak3, Akap11, Akap8l, Alg2, Alk, Amer1, Ampd3, Angptl1, Ankdd1b, Ankrd16, Ano10, Ano2, Ano3, Ano4, Ap1ar, Ap1s3, Ap2a1, Ap3s2, Aplf, Arhgap32, Arhgef16,
Armc3, Armc8, Armc9, Armh3, Arpc5l, Arsk, Asb18, Ash1l, Asic1, Atf7ip, Atp13a2, Atxn1, Atxn3, Atxn7l1, Avpr2, B3galt4, B3glct, B3gnt2, B3gnt8, B4galt7, Bcan, Bche, Bend5, Bmal2, Bmp2k,
Bmpr1b, Bnip2, BOD1L1, Brat1, Brcc3, Bri3bp, Brms1l, Btbd7, Btd, Btla, C1qtnf5, C2cd5, C5ar1, Cab39l, Cacna2d3, Cacnb2, Cacng5, Cacng7, Calcrl, Calhm2, Calhm5, Camk2n2, Capn6, Capn7, Caprin2,
Capstert, Casp14, Cass4, Catsper1, Cblc, Cbx3, Ccdc110, Ccdc149, Ccdc178, Ccdc47, Ccdc61, Ccdc71, Ccdc78, Ccl22, Ccnt2, Ccr2, Ccr6, Cd109, Cd200, Cd226, Cd276, Cd300lf, Cd47, Cd48, Cd52,
Cd80, Cd84, Cdc27, Cdc37l1, Cdh17, Cdh23, Cdh7, Cdh8, Cdhr2, Cdk15, Cdk18, Cep126, Cep170, Cep19, Cep295nl, Cept1, Cerkl, Cers4, Cflar, Chid1, Chl1, Chn1, Chrd, Chrdl2, Chrnb4,
Chst3, Churc1, CKMT1B, Clca2, Cldn19, Clec12b, Clec5a, Clstn3, Cnnm3, Cntn2, Cog5, Col16a1, Col6a1, Copg2, Copz2, Cox15, Cpn2, Cpxm2, Crebl2, Crip1, Crot, Crybb3, Crym, Csf2rb, Ctnnb1,
Cubn, Cxcr3, Cxcr5, Cyb561a3, Cyb5r2, Cybrd1, Cylc2, D130043K22Rik, Dapk2, Dbt, Dcaf1, Dcaf13, DEFB136, Dennd10, Dennd5b, Dennd6a, Depp1, Dexi, Dgcr8, Dgkk, Dhcr7, Dhfr, Dipk2b, Diras2, Dkk2,
Dlg5, Dlgap5, Dlx1, Dlx4, Dmrt1, Dmtf1, Dmxl2, Dnajc17, Dnajc19, Dnajc6, Dpy30, Drc11, Dtnb, Dtwd1, Dusp22, Dync2i2, Dyrk4, E2f7, E2f8, Ebpl, Efnb3, Elk4, Elovl2, Enoph1, Enox1,
Entpd3, Entpd7, Epcam, Epha6, Epha8, Eps15, Erc2, Erlin2, Espnl, Esyt1, Etnk1, Evc2, Evi2b, Exoc3l4, Faf2, Fam111a, Fam149a, Fam149b, Fam186a, Fam3c, Fat3, Fbn2, Fbxl4, Fbxo31, Fbxo5,
Fchsd2, Fcrl5, Fezf2, Ffar4, Fgf23, Fhip1a, Fhod1, Fkrp, Fmn1, Foxe1, Foxk1, Fras1, Frem1, Frmpd1, Fsip2, Fut9, Fyb2, Rufy3, Fyco1, G2e3, Gabra1, Galnt4, Galnt5, Ganab, Garem1, Garin3,
Garin5b, Gask1a, Gatm, Gbe1, Gcc2, Gcfc2, Gcnt2, Gfm2, Gga2, Gga3, Gimap4, Gins2, Git2, Glb1l2, Gli2, Glp2r, Gm14569, Gnai2, Gnb3, Gnpat, Golga1, Gpc1, Gpc6, Gpr119, Gpr137b,
Gpr158, Gpr18, Gpr34, Gpr37, Gpr55, Gpr82, Gprin1, Gprin2, Greb1, Grik2, Grik4, Grik5, Grk3, Grm6, Grm7, Grm8, Gsap, Gsdmd, Gstz1, Habp4, Ppox, Hdx, Herc3, Hexd, Hgsnat,
Hif1a, Hk1, Hlx, Hmg20a, Hmga2, Hook3, Hoxb13, Hoxb6, Hoxc6, Hps3, Hpse2, Hrnr, Hspa12a, Hspg2, Hus1, Icosl, Igip, Igll1, Il12rb2, Il36rn, Il5ra, Il9r, Inip, Inpp5k, Insig2,
Rif1, Insrr, Insyn2b, Ipcef1, Iqcc, Iqcf3, Ireb2, Irf3, ISOC2, Itgad, Itgb1, Jakmip3, Jhy, Jpt2, Kank4, Kansl1l, Kat8, Kazn, Kbtbd12, Kcna1, Kcna2, Kcnj1, Kcnj8, Kcnn1, Kcnq1,
Kcns3, Kctd1, Kctd14, Kctd21, Keap1, Khsrp, KIAA0930, Kif17, Kif5c, Kifap3, Kirrel1, Kirrel2, Klhdc10, Klhl20, Klhl28, Klk11, Knl1, Krt84, Krtap16-1, Lactb2, Lama1, Lama4, Lamp5, Lancl3, Lax1,
Lcn6, Lgsn, Lipa, Lix1l, Lmtk3, LOC124904660, Loxl1, Lpar6, Lpgat1, Lpl, Lrguk, Lrp1b, Lrrc66, Lrwd1, Ltb, Ltn1, Lurap1, Ly86, Lypd5, Lypla1, Lyst, Majin, Man1a, Map7d2, Marchf10,
Marchf2, Masp1, Lpcat4, Mboat7, Mccc1, Mcm9, Mdfic, Mdp1, Mecp2, Med14, Megf11, Mep1b, Mettl14, Mgam, Mgat4a, Micall2, Mindy2, Mllt10, Atr, Mmp8, Mob1b, Mgat2, Morc1, Mplkip, Mpp4,
Mroh5, Mrpl14, Ms4a2, Msh2, Mtarc2, Mterf2, Mtif2, Mtrfr, Muc16, Muc5ac, Mxd4, Mybpc1, Myh11, Myh13, Myh2, Myh4, Myl12b, Myo18b, Myocd, Myom3, Mypop, Naprt, Ncoa7, Ndc80, Ndst1,
Ndufa5, Ndufs1, Ndufs7, Neb, Necab1, Nefm, Neil2, Nemp2, Neu3, Nexmif, Ngrn, Nhlh1, Nhs, Nid1, Nkx6-1, Nmnat2, Nol4l, Nol7, Nopchap1, Noxred1, Npas3, Cnp, Nr2f6, Nr5a1, Nrp2,
Nsmaf, Ntaq1, Ntng1, Nup160, Nvl, Nxpe3, Nxpe4, Obi1, Odf2l, Ogt, Opn3, Or10a4, Or1r1, Or6a2, Osbp, Ostf1, Otof, Otogl, Otos, Oxld1, P2rx2, Palm3, Pank2, Papolg, Paqr9,
Pard3b, Parm1, Parp11, Pars2, Pax7, Pcdh8, Pcmtd1, Pdcd1, Pdcd10, Pdk1, Pgam2, Phex, Phlda3, Phpt1, Pigb, Pign, Pigq, Pik3c2b, Pik3c2g, Pik3r6, Pkdrej, Pkhd1, Pkmyt1, Pkp3, Plb1,
Plcd1, Pld5, Plekhh3, Plscr2, Plxnc1, Pms1, Pnkd, Pnpla1, Pnpla5, Polq, Pomk, Pou2af2, Pou2af3, Ppcs, Ppip5k2, Ppm1b, Ppp1r7, Ppp1r9b, Ppp3cb, Ppp3cc, Ppp4r1, Ppt2, Pptc7, Praf2, Prkag3,
Prkcb, Prmt7, Prpf40b, Prr18, Prr33, Prr5, Prss35, Pstpip2, Ptbp3, Ptgr2, Ptpn14, Ptprc, Ptprj, Pwwp2a, Pxt1, Pym1, R3hcc1l, Rab11fip4, Rab24, Rab28, Ranbp3l, Rap1a, Rap1gds1, Rapgef3, Rasgef1c,
Rasgrf2, Rbks, Rbl1, Rbm12, Rbm38, Rbm5, Rbms1, Rcor2, Rdh12, Rgs12, Rhoq, Rimbp2, Rassf4, Rint1, Rlig1, Rmp24, Rnase6, Rnf111, Rnf14, Rnf32, Rnf38, Robo1, Rogdi, Rp1l1, Rpap2,
Rpgrip1, Rph3a, Rps6ka1, Rsu1, Rtn4rl1, Rwdd2a, Rwdd4a, S100pbp, Sall4, Samd1, Samd9l, Samhd1, Satb2, Satl1, Sbf2, Scart1, Scn3b, Sec22c, Sele, Senp7, Septin3, Serpinb10, Sez6, Sfi1, Sft2d2,
Sfxn1, Sfxn2, Sh2b3, Sh3bp2, Shc3, Shisa6, Shld2, Shox2, Shprh, Sike1, Skic3, Slamf1, Slamf6, Slc13a3, Slc17a2, Slc17a3, Slc17a7, Slc22a13, Slc22a17, Slc22a3, Slc23a2, Slc24a2, Slc24a3, Slc25a40, Slc25a43,
Slc26a9, Slc30a7, Slc35a3, Slc37a3, Slc38a9, Slc39a4, Slc43a2, Slc50a1, Slc5a9, Slc60a1, Slc6a13, Slc6a19, Slc6a5, Slc7a7, Slc8a3, Slc9a4, Slco3a1, Slf1, Smarca1, Smarcb1, Smim14, Smim32, Smyd2, Snapc3, Snn,
Snrpn, Sorbs2, Sos2, Sox1, Sox11, Sp8, Spag16, Spag8, Spata3, Spats2, Specc1, Spice1, Spmip5, Sprn, Spz1, Srek1ip1, Srpx, Srrm4, Ssh3, Sstr2, St8sia6, Stac, Stam2, Steap4, Rp2,
Stk38, Stmn3, Stx6, Stxbp6, Styx, Styxl2, Sult1a1, Sv2c, Swi5, Syde2, Syne1, Synpo2, Syt1, Syt16, Taf1b, Tafa2, Tasor, Tatdn3, Tbc1d10c, Tbc1d12, Tbc1d9, Tbccd1, Tdrd5, Tdrd6, Tent2,
Tex13b, Tex47, Tfap4, Thoc5, Tia1, Tiam2, Ticam2, Tkfc, Tlr1, Tlr4, Tlr8, Tm9sf1, Tmc4, Tmcc2, Tmed8, Tmeff2, Tmem131, Tmem132d, Tmem134, Tmem138, Tmem151a, Tmem17, Tmem170b, Tmem190, Tmem200a,
Tmem220, Tmem260, Tmem63c, Tmem70, Tnfaip6, Tnfaip8, Tnfrsf13b, Tnfrsf4, Tnfsf4, Tnfsf8, Tomm40, Tor4a, TP63, Tppp, Tprg1l, Tram1, Trank1, Trim14, Trim2, Trim66, Triml1, Trmt13, Trmt2b, Trp53i13, Trpm1,
Trpv6, Tsga10, Ttc16, Ttc39a, Ttc9c, Ttll8, Tubgcp5, Tvp23a, Tyrp1, Ube3a, Ublcp1, Ubtfl1, Uggt2, Ugt3a1, Uhrf2, Ulbp1, Ulk4, Umodl1, Unc13b, Unc80, Upp2, Uqcc5, Ush2a, Usp24, Usp29,
Usp54, Ust, Utp25, Vamp1, Vamp5, Vezt, Vill, Vkorc1l1, Vps13b, Vps16, Vps26b, Vps26c, Vwa2, Wapl, Wdr13, Wdr27, Wdr64, Xirp2, Xk, Xkrx, Xpc, Xrn1, Yipf1, Zbtb1, Zbtb18,
Zbtb20, Zbtb26, Zbtb3, Zbtb32, Zbtb37, Zbtb38, Zc3h11a, Zc3h6, Zdbf2, Zdhhc19, Zdhhc21, Zfhx4, Zfp202, Zfp217, Zfp3, Zfp329, Zfp518b, Zfp541, Zfp618, Zfp672, Zfp804a, Zfx, Zfyve16, Zkscan8, Zmat3,
Zmynd19, ZNF3, ZNF7, ZNF782, Zswim9, Zup1, Zyg11a

Set: GSE180951 2 V 0 BLEOMYCIN MOUSE
Study: GSE180951
